Organism: Homo sapiens
Source: CM4AI KOLF21J CRISPRi Gene Perturbation Atlas, Harmonizome

Up-regulated genes (426):
ABCA2, ABCB6, ABI3, ACAA1, ACAP3, ACP7, ACSL1, ADAM29, ADRA2B, ADRB2, ADTRP, AEBP1, AHNAK, AK8, AKAP5, ALDH4A1, ALDOA, ALG10, ALK, ALX1, AMPD3, ANKRD35, APBA1, ARAP2, ARC,
ARHGEF19, ARL11, ARL4D, ARMCX6, ARPIN, ARSI, ART3, ASCC1, ASCC2, ASNSD1, ASPN, ATG13, ATOSA, ATP5PD, ATXN7L2, AXDND1, B3GAT2, B3GLCT, BACH2, BGLAP, BIN3, BORCS6, BPNT2, BTAF1, C10orf143,
C19orf47, C1orf216, C2orf72, C3orf49, C6orf141, CA12, CA4, CACNA2D2, CACNG2, CADPS2, CAGE1, CALCOCO1, CALHM6, CAMSAP3, CAMTA2, CARMIL3, CBR3, CBX7, CCDC158, CCDC51, CCM2, CCNDBP1, CCT6B, CD8A, CDC42EP2,
CDH7, CERS3, CFAP126, CHRFAM7A, CILP2, CLDN20, CLEC19A, CLIC5, CLPSL2, CLVS2, CMKLR1, CNBD1, CNGA4, CNKSR1, COPE, CPT1A, CPT1B, CRB2, CREBRF, CRLF1, CTSO, CUBN, CXXC4, CYP27A1, CYP2J2,
CYP39A1, DACT1, DBN1, DBNL, DDX31, DDX49, DGCR6, DHRS13, DHRS4, DHX9, DLC1, DMAP1, DMRTA1, DNAH9, DNAJB2, DNAL4, DRC4, DRP2, DYDC2, EAF2, ECE2, ECEL1, EGFR, EMX1, ESRRG,
EVA1B, EVI5, F8, FAM117A, FAM194C, FBLL1, FBXL14, FBXL19, FBXL6, FBXO15, FBXO4, FDX2, FGFR3, FHDC1, FNDC8, FSAF1, FSCN3, FTCDNL1, GABARAP, GADD45GIP1, GALNS, GARIN2, GCK, GGT1, GH2,
GJC3, GLIPR1L1, GMPPA, GOLGA6L7, GOLGA6L9, GRAMD4, GRIP2, GSDMB, GUCY1B1, H1-4, H3C13, H3C4, H4C5, H4C9, HLA-DRB1, HMOX1, HTR1E, HYLS1, ICAM1, IGF2BP1, IGSF10, IKZF1, IL2RA, ILDR1, INMT,
IQCJ, IRF3, ISM1, IVNS1ABP, JAK3, KAT2A, KAT2B, KCNH5, KCNN3, KCNV2, KCTD17, KCTD2, KDM7A, KIAA0232, KISS1R, KITLG, KLC3, KLF10, KLHL14, KLHL17, L1CAM, LACC1, LAMA3, LCN12, LDHAL6A,
LEFTY2, LFNG, LGI1, LINGO3, LLGL1, LMF2, LPCAT4, LRRC28, LRRC34, LRRIQ1, LYSMD2, MAGEF1, MAN2B2, MAP1LC3B2, MAP3K5, ME3, MEMO1, METTL24, MGLL, MICALL2, MICU2, MMP9, MPDU1, MPHOSPH6, MPZL1,
MPZL2, MRPS10, MSRB3, MTSS1, MTSS2, MTUS1, MTUS2, MUC6, MUS81, MYD88, MYL6, MYRIP, NAGLU, NANOG, NCOA5, NDNF, NEK6, NFKB2, NID2, NOTCH2NLC, NPL, NR2C1, NUDT13, NUTM2E, OCIAD1,
OSTF1, OTUD1, P2RX7, P4HA2, PABIR3, PABPC5, PADI2, PALLD, PANK1, PANO1, PAOX, PARP16, PCDHA5, PCLAF, PCOLCE, PDE6B, PFN2, PHEX, PHF8, PIP5K1C, PKD1L2, PLA2G3, PLA2G7, PLAAT1, PLAU,
PLEKHA2, PLEKHF1, PLLP, POU2AF3, PPARG, PPIL1, PPP1R1C, PPP2CA, PREB, PRELID2, PROK2, PRSS21, PRXL2A, PTGES3L, PTP4A3, PTPRO, PYCR3, RABAC1, RARB, RASGRP1, RASL10A, RASL12, RASSF5, RBM11, RBM24,
RCAN1, RD3, REEP1, RELL2, REV1, RFWD3, RGL2, RHD, RILPL2, RNF215, RNPEPL1, ROGDI, RP2, RPUSD1, RPUSD4, RRAGC, RTBDN, SBK3, SCN1A, SEC63, SECISBP2L, SEMA6D, SEPTIN1, SERPINE1, SFRP1,
SFRP2, SGCG, SGCZ, SH2D2A, SH2D4A, SH2D4B, SH3BP5L, SH3RF2, SHOX, SKIDA1, SLC26A5, SLC29A4, SLC2A5, SLC30A10, SLC38A5, SLC44A3, SLC52A3, SLC6A7, SLC7A6OS, SMAD4, SMAD6, SMNDC1, SNAI1, SNTN, SNX33,
SPAG5, SRPRB, ST3GAL1, STAG3, STAT4, STRADB, SUSD3, SUSD5, SV2A, SYNDIG1L, SYNGR2, SYT14, SYTL1, SYTL2, TCAP, TCEAL5, TCEAL8, TDRD1, TDRD10, THAP1, TIFA, TIRAP, TM9SF1, TMEM117, TMEM121,
TMEM17, TMEM234, TMEM255B, TMEM265, TNS1, TOP3A, TOX2, TP53I3, TRIM17, TSPAN33, TSSC4, TUBB4A, UBALD1, UGT3A1, USP18, VAMP8, VAT1, VCPKMT, VEGFC, VEGFD, VPS18, WDR13, WDR49, WFS1, WLS,
XKR5, ZFHX3, ZFP69B, ZNF287, ZNF296, ZNF345, ZNF35, ZNF383, ZNF384, ZNF395, ZNF45, ZNF563, ZNF607, ZNF681, ZNF703, ZNF776, ZNF799, ZNF808, ZNF844, ZNF853, ZNF865, ZNF878, ZNF879, ZNF92, ZSCAN1,
ZSCAN16

Silenced gene: SNRNP48
